Gene set: CPC010 HEPG2 6H-BRD-K34968258-10.0
Species: Homo sapiens
Database: Enrichr library LINCS L1000 Chem Pert
Set type: genes differentially expressed after treatment with a drug or compound
Resource: https://clue.io/

Up-regulated or higher (121):
AASS, ACO2, ACSBG1, ACTG1, ADAM23, ADAMTS7, ALDH2, APBA1, APOE, APOOL, AQP1, ARHGAP35, ARIH1, ASPH, ATP1A1, ATP2B1, ATXN2L, BAHCC1, BCLAF1, BMP10, C1orf35, CALU, CAPG, CAPN10, CARMIL1,
CCHCR1, CCKBR, CCNB1, CD6, CEP85, CHD7, CHKB, CLCA2, CLDN15, CLN5, CRIM1, CXXC1, CYLD, CYP51A1, DCAF11, DENR, DGAT1, DKK3, DLEC1, EIF1AX, EN1, EPOR, EPS8, ERG, FAH,
FAM149B1, FJX1, FKBP1A, GABRB3, GAPDH, GRM5, H4C4, HDAC6, HES1, HFE, HIGD1B, HIGD2A, HNF4G, HNRNPH2, HSPG2, HTR5A, IDH2, IFNGR1, IL16, IPO9, IQCH, IQSEC3, ITGB3, JPT2, KCNQ1DN,
KIF5C, LAP3, LARP1, LDAH, LDB1, NOL3, NOX1, NPAS1, NPBWR2, NR0B1, NR0B2, NR2F6, NR4A2, NTRK2, PDE4DIP, PMP22, PMPCA, PNLIPRP2, PPP1CA, PRAMEF11, PRPF18, PTMA, RAC2, RARB, RASGRF1,
REEP4, REEP5, RTN3, SH3BP5, SIRT3, SLC5A6, SMC1A, SMNDC1, ST3GAL6, TAF6, TAX1BP1, TBC1D1, TCERG1, TSKU, UTP14A, ZC3H7B, ZNF783, ZNF79, ZNHIT2, ZNHIT3, ZNHIT6

Down-regulated or lower (67):
ACKR2, ACO2, ADD3, AGGF1, AMZ2, APOL5, ARHGAP35, ARTN, ASGR1, ASMT, ATF4, ATP6V1D, ATXN7L1, BAHD1, CALD1, CASP10, CCND3, CD86, CDHR1, CDK1, CDK10, CEP57, CNNM3, COL8A1, DAXX,
DCTN5, DDR1, DHRS2, DOCK6, DPM3, DRD2, ECEL1, EFCAB11, EGFR, EPAS1, FAM135A, FBXO11, FBXW4P1, GNAQ, GNAS, GRM1, H2BC8, HEBP2, HELZ, HSPH1, IL13RA1, KPLCE, LINC00588, LMX1B, MELK,
NMT1, NTRK2, OXCT1, PKIG, PLK1, PLP1, PLS3, PLXNA1, PSMA7, RAB11FIP2, RAB27A, RSRP1, STAMBP, TIMCC, TIMM17B, TMEM161A, USP29
